Flumatinib (mesylate)_H4
Homo sapiens, Harmonizome dataset Tahoe Therapeutics Tahoe 100M Perturbation Atlas

Flumatinib (mesylate) perturbation in H4 cell line (Tahoe Therapeutics)

Set type: drug perturbation
Association: gene-drug perturbation associations by differential expression of gene following drug perturbation
Measurement: gene expression by RNA-seq

Increased expression (100):
- HSP90AB1 (heat shock protein 90 alpha family class B member 1)
- PLOD2 (procollagen-lysine,2-oxoglutarate 5-dioxygenase 2)
- MYH9 (myosin heavy chain 9)
- HNRNPA2B1 (heterogeneous nuclear ribonucleoprotein A2/B1)
- FAM13A (family with sequence similarity 13 member A)
- COL6A3 (collagen type VI alpha 3 chain)
- PGK1 (phosphoglycerate kinase 1)
- GBE1 (1,4-alpha-glucan branching enzyme 1)
- NFE2L1 (NFE2 like bZIP transcription factor 1)
- ASPH (aspartate beta-hydroxylase)
- ERO1A (endoplasmic reticulum oxidoreductase 1 alpha)
- DGKD (diacylglycerol kinase delta)
- STC1 (stanniocalcin 1)
- SET (SET nuclear proto-oncogene)
- CXCL8 (C-X-C motif chemokine ligand 8)
- TRIO (trio Rho guanine nucleotide exchange factor)
- FLNA (filamin A)
- PKM (pyruvate kinase M1/2)
- LDHA (lactate dehydrogenase A)
- RPL37A (ribosomal protein L37a)
- PLEC (plectin)
- HSPA8 (heat shock protein family A (Hsp70) member 8)
- HOOK2 (hook microtubule tethering protein 2)
- DTNA (dystrobrevin alpha)
- RPS2 (ribosomal protein S2)
- HSP90AA1 (heat shock protein 90 alpha family class A member 1)
- BACE2 (beta-secretase 2)
- NPM1 (nucleophosmin 1)
- SLC2A1 (solute carrier family 2 member 1)
- PRELID2 (PRELI domain containing 2)
- ATP13A3 (ATPase 13A3)
- HNRNPA1 (heterogeneous nuclear ribonucleoprotein A1)
- MXI1 (MAX interactor 1, dimerization protein)
- SDK1 (sidekick cell adhesion molecule 1)
- MACF1 (microtubule actin crosslinking factor 1)
- RPL4 (ribosomal protein L4)
- MKI67 (marker of proliferation Ki-67)
- SEPTIN7 (septin 7)
- YWHAZ (tyrosine 3-monooxygenase/tryptophan 5-monooxygenase activation protein zeta)
- ERRFI1 (ERBB receptor feedback inhibitor 1)
- NDRG1 (N-myc downstream regulated 1)
- RPL3 (ribosomal protein L3)
- CD44 (CD44 molecule (IN blood group))
- YEATS2 (YEATS domain containing 2)
- ENO1 (enolase 1)
- SMAD3 (SMAD family member 3)
- APP (amyloid beta precursor protein)
- RPL23 (ribosomal protein L23)
- HIVEP2 (HIVEP zinc finger 2)
- EEF2 (eukaryotic translation elongation factor 2)
- NAMPT (nicotinamide phosphoribosyltransferase)
- EYA1 (EYA transcriptional coactivator and phosphatase 1)
- KDM3A (lysine demethylase 3A)
- PPP1R15A (protein phosphatase 1 regulatory subunit 15A)
- SLC2A3 (solute carrier family 2 member 3)
- KLF7 (KLF transcription factor 7)
- RPS12 (ribosomal protein S12)
- HSPD1 (heat shock protein family D (Hsp60) member 1)
- UBA6 (ubiquitin like modifier activating enzyme 6)
- YWHAG (tyrosine 3-monooxygenase/tryptophan 5-monooxygenase activation protein gamma)
- NAP1L1 (nucleosome assembly protein 1 like 1)
- AMPD3 (adenosine monophosphate deaminase 3)
- RAB8B (RAB8B, member RAS oncogene family)
- SERPINE1 (serpin family E member 1)
- LRRFIP1 (LRR binding FLII interacting protein 1)
- BNIP3L (BCL2 interacting protein 3 like)
- RPS17 (ribosomal protein S17)
- MSN (moesin)
- ANKRD12 (ankyrin repeat domain 12)
- ZNF292 (zinc finger protein 292)
- HERC3 (HECT and RLD domain containing E3 ubiquitin protein ligase 3)
- ELL2 (elongation factor for RNA polymerase II 2)
- RAI1 (retinoic acid induced 1)
- MAP4K4 (mitogen-activated protein kinase kinase kinase kinase 4)
- TOP2A (DNA topoisomerase II alpha)
- NIBAN2 (niban apoptosis regulator 2)
- ZNF160 (zinc finger protein 160)
- HNRNPU (heterogeneous nuclear ribonucleoprotein U)
- ZNF841 (zinc finger protein 841)
- SLC6A6 (solute carrier family 6 member 6)
- ETS1 (ETS proto-oncogene 1, transcription factor)
- PRRC2C (proline rich coiled-coil 2C)
- NUP58 (nucleoporin 58)
- TIMP3 (TIMP metallopeptidase inhibitor 3)
- NAV2 (neuron navigator 2)
- TPM3 (tropomyosin 3)
- ZNF395 (zinc finger protein 395)
- TNIP1 (TNFAIP3 interacting protein 1)
- FLNB (filamin B)
- SPTBN1 (spectrin beta, non-erythrocytic 1)
- RPL26 (ribosomal protein L26)
- UBE2O (ubiquitin conjugating enzyme E2 O)
- ARHGAP35 (Rho GTPase activating protein 35)
- EIF4H (eukaryotic translation initiation factor 4H)
- HMGB2 (high mobility group box 2)
- TEAD1 (TEA domain transcription factor 1)
- PLAUR (plasminogen activator, urokinase receptor)
- FHIP1A (FHF complex subunit HOOK interacting protein 1A)
- MGAT5 (alpha-1,6-mannosylglycoprotein 6-beta-N-acetylglucosaminyltransferase)
- PPFIA4 (PPFI scaffold protein A4)

Decreased expression (100):
GAPDH, IGFBP3, SLC7A11, ZCCHC7, FTL, ZC3HAV1, GDF15, EGR1, SEMA3A, SEMA5A, TMSB10, TTC3, GOLGB1, RABGEF1, SCFD2, EXT1, RAB1A, IARS1, FN1, HSPA5, INHBA, HSPA9, GARS1, MON2, DST,
SEC31A, ZFAND3, CHCHD2, MDM2, VMP1, ENO2, SEC24D, MAP4, MAP1LC3B, KYNU, CLINT1, PTCHD4, NOP58, RAB7A, HERC4, CADM1, ARF4, GPR173, MBD5, GOSR1, WARS1, ANKIB1, P4HB, PHLDA1, UBAP2,
GOLGA4, GFPT1, CDK13, LOX, TNNC1, BLZF1, SUCO, COPB1, ASH1L, SLC7A5, ATM, SBF2, TTC17, ARIH1, NBEAL1, GOSR2, MKLN1, SPARC, KDELR2, VEGFA, USP36, MTHFD2, TMEM263, HYCC1, VDAC1,
SCFD1, ASNS, RPS6KC1, PIK3C2A, MAP1B, FUBP3, HDLBP, GRB10, CANX, AHRR, NABP1, BBS9, CARS1, AAK1, PHF14, ADAMTS6, MAP3K13, COG5, N4BP2L2, PPIB, PMAIP1, FNIP1, GNAS, ERC1, CYP1B1
